# CPC008 MCF7 6H-vorinostat-10.0

Organism: Homo sapiens
Source: Enrichr library LINCS L1000 Chem Pert
Set type: genes differentially expressed after treatment with a drug or compound
Resource: https://clue.io/

Up-regulated or higher (86):
ABCD3, ALG12, AMT, AMZ2, APAF1, APBB2, ARHGAP28, ARHGAP33, ARHGAP35, ARL4C, AURKA, BAP1, BAX, BCL6, BIRC2, BNIP3, C5, CA12, CALCRL, CCDC144A, CCNA2, CCND2, CDKL3, CENPC, CEP68,
CFH, CHIT1, CHRNG, CLCN7, CLU, COL1A1, CRH, CRISP1, DAPK1, DCLK1, DDX52, DHRS12, DICER1, DMAC2, DMTN, DR1, DST, EML3, EN1, ENSA, ETV2, FERMT2, FZD9, GADD45A, GHR,
GNAI3, GREM2, GRN, GTF2H3, HIC2, HNF4A, HSPH1, IGHM, IL17RC, ISOC1, KIF22, LILRA6, MELK, MIA2, NOTCH1, NPM1, NR2E3, PLPBP, PLS1, PRPF18, PSMD13, PSMD14, PTMA, PTPRC, PVALB,
PVR, RBM6, SMYD3, SPIDR, TCF20, ULK2, VWA7, ZNF410, ZNF586, ZNF91, ZXDB

Down-regulated or lower (80):
CLCNKB, RAC2, MNAT1, ALX3, CD3G, CASKIN2, TMCO1, CUL9, BCR, ACO2, NOSIP, ZNF783, ADAM11, AGK, CDC42EP2, ZSCAN12, NOC2L, NUSAP1, METTL4, JMJD6, CACNA1I, TUBB6, GRB10, HOXA10, LSM14A,
PPIA, LOC100170939, IL16, B3GALT1, HBB, CYLD, FGA, FBXO11, DMAC2L, LIPA, ALDOC, ASMT, APMAP, CASP3, ARHGAP25, ZNF232, NPRL3, CISD1, ARID4B, HLA-DRA, BAZ2A, ADCY2, EIF5A, USP14, RFC2,
ZNF79, CCHCR1, CD244, FGFR2, PIGF, SMNDC1, EYA2, BAHD1, RECK, ARID5B, XPNPEP1, FKBP1A, ATP2A3, ARHGAP32, ATP9A, CLEC7A, BAHCC1, ARHGAP33, RPAP1, TFDP1, ZNHIT6, CLPP, KRT4, KBTBD2, KCND3,
ADRA1A, DNAI2, CREB3L1, METRN, NCK2
